Organism: Homo sapiens
Source: Enrichr library LINCS L1000 Chem Pert
Set type: genes differentially expressed after treatment with a drug or compound
Resource: https://clue.io/

Up-regulated or higher (90):
- ZNF79 (zinc finger protein 79)
- BICD2 (BICD cargo adaptor 2)
- AQP1 (aquaporin 1 (Colton blood group))
- ZNHIT6 (zinc finger HIT-type containing 6)
- NR3C1 (nuclear receptor subfamily 3 group C member 1)
- REEP4 (receptor accessory protein 4)
- LMO4 (LIM domain only 4)
- ARID4B (AT-rich interaction domain 4B)
- LETM1 (leucine zipper and EF-hand containing transmembrane protein 1)
- DLEC1 (DLEC1 cilia and flagella associated protein)
- IDS (iduronate 2-sulfatase)
- ST8SIA2 (ST8 alpha-N-acetyl-neuraminide alpha-2,8-sialyltransferase 2)
- NOX4 (NADPH oxidase 4)
- SYNRG (synergin gamma)
- YIPF1 (Yip1 domain family member 1)
- CD4 (CD4 molecule)
- PUS7L (pseudouridine synthase 7 like)
- DPF2 (double PHD fingers 2)
- MPZL1 (myelin protein zero like 1)
- KIAA0509
- IPO7 (importin 7)
- WWOX (WW domain containing oxidoreductase)
- COPS7B (COP9 signalosome subunit 7B)
- LHX1 (LIM homeobox 1)
- CTSL (cathepsin L)
- NQO2 (N-ribosyldihydronicotinamide:quinone dehydrogenase 2)
- SNX11 (sorting nexin 11)
- MOG (myelin oligodendrocyte glycoprotein)
- GULP1 (GULP PTB domain containing engulfment adaptor 1)
- OSBPL7 (oxysterol binding protein like 7)
- CXCL2 (C-X-C motif chemokine ligand 2)
- WNT7A (Wnt family member 7A)
- IL1R1 (interleukin 1 receptor type 1)
- HTR5A (5-hydroxytryptamine receptor 5A)
- MYCBP2 (MYC binding protein 2)
- RREB1 (ras responsive element binding protein 1)
- CEP57 (centrosomal protein 57)
- NPEPL1 (aminopeptidase like 1)
- TAPBPL (TAP binding protein like)
- INO80B (INO80 complex subunit B)
- ETF1 (eukaryotic translation termination factor 1)
- CDH3 (cadherin 3)
- SOX11 (SRY-box transcription factor 11)
- PKLR (pyruvate kinase L/R)
- TAF6 (TATA-box binding protein associated factor 6)
- ZNHIT2 (zinc finger HIT-type containing 2)
- CMAS (cytidine monophosphate N-acetylneuraminic acid synthetase)
- KDM4A (lysine demethylase 4A)
- RPA1 (replication protein A1)
- YRDC (yrdC N6-threonylcarbamoyltransferase domain containing)
- LMNB2 (lamin B2)
- WSB2 (WD repeat and SOCS box containing 2)
- HMOX1 (heme oxygenase 1)
- PTMA (prothymosin alpha)
- CRTAP (cartilage associated protein)
- MPP3 (MAGUK p55 scaffold protein 3)
- CLEC1B (C-type lectin domain family 1 member B)
- ZNF783 (zinc finger protein 783)
- CAD (carbamoyl-phosphate synthetase 2, aspartate transcarbamylase, and dihydroorotase)
- MACF1 (microtubule actin crosslinking factor 1)
- KCNK5 (potassium two pore domain channel subfamily K member 5)
- RBKS (ribokinase)
- ALDOA (aldolase, fructose-bisphosphate A)
- NRTN (neurturin)
- NRIP3 (nuclear receptor interacting protein 3)
- POU4F2 (POU class 4 homeobox 2)
- H2BC8 (H2B clustered histone 8)
- WDR7 (WD repeat domain 7)
- ATP2B1 (ATPase plasma membrane Ca2+ transporting 1)
- DNMT1 (DNA methyltransferase 1)
- TJAP1 (tight junction associated protein 1)
- IMPG1 (interphotoreceptor matrix proteoglycan 1)
- TCTN1 (tectonic family member 1)
- FOXM1 (forkhead box M1)
- PRPF18 (pre-mRNA processing factor 18)
- KLHL26 (kelch like family member 26)
- BNIP3 (BCL2 interacting protein 3)
- ARSD (arylsulfatase D)
- NRXN2 (neurexin 2)
- ZSCAN12 (zinc finger and SCAN domain containing 12)
- AOX1 (aldehyde oxidase 1)
- NR4A2 (nuclear receptor subfamily 4 group A member 2)
- IL16 (interleukin 16)
- ALDH9A1 (aldehyde dehydrogenase 9 family member A1)
- NTRK2 (neurotrophic receptor tyrosine kinase 2)
- NPAS2 (neuronal PAS domain protein 2)
- ASPN (asporin)
- ADRA1A (adrenoceptor alpha 1A)
- ZNF787 (zinc finger protein 787)
- ZNHIT3 (zinc finger HIT-type containing 3)

Down-regulated or lower (45):
ADH5, APC2, ARL3, BABAM2, BIRC2, BUB1, CCDC22, CD40, CEP83, CIB2, CLDN7, COL6A1, COPZ2, CREM, CRYZ, CYP2A7, DCK, DHDDS, DHRS2, DPYD, DSCR4, E2F4, EDDM3B, EIF4EBP1, ELK1,
ESRP2, FAM163A, FXR1, GOLPH3L, GRN, GTF2H3, HCG4, HHEX, MYDGF, NKAPD1, NRIP1, PPP1R17, PPP2R3C, PRB1, PTGS1, PUM2, PVRIG, RHOV, SHB, SLC2A6

Set: CPC003 HA1E 24H-enrofloxacin-10.0
